Organism: Homo sapiens
Source: Enrichr library LINCS L1000 Chem Pert
Set type: genes differentially expressed after treatment with a drug or compound
Resource: https://clue.io/

Up-regulated or higher (94):
NR2E3 KBTBD11 IGSF3 CPA2 DNTTIP2 IGFALS CD55 KAZN PHC1 FERMT2 HNRNPL HNRNPA3 IL16 ANK2 ATP8A1 JUN AAK1 PRR16 CASQ2 YWHAH-AS1 PTMA DIMT1 XK EID1 NR4A2
COX7C STX1A CHERP IL22RA1 CDK10 AMZ2 RASA1 AURKA NKAPD1 LETM1 PVALB RRN3 CAPRIN2 GABRP SGF29 ALMS1 PPP1R7 HAX1 MAPRE3 ALPG ECEL1 CHCHD7 DOCK6 INPP5B CHRNA2
ASMT AKAP13 PVR FYN DNASE2 ATXN7 NR0B1 GOLGB1 PPIA GYG2 CLCNKB PMAIP1 PPFIBP2 CPNE6 IGF2R HBB ERAL1 NOTCH2 MACF1 EHD1 CELF1 GPRASP3 ADRA1A ARHGAP19 ASRGL1
FAS NFIB OLFML2B HR44 TCF3 COL4A3 NR0B2 CD53 IER3IP1 HTR3A ITGA8 AKTIP NR3C1 ASCL1 COCH TMEM161A NR3C2 KARS1 PDE4DIP

Down-regulated or lower (152):
CDKL5, ADAMTS7, AIP, NMT1, ALOX5AP, CTF1, FDFT1, SLC22A1, CENPC, RBKS, SSTR3, IGSF9B, RPN1, CASP10, RFPL2, MAP2K5, ARID5B, CTRL, PTPRF, MNAT1, DMAC2L, CALU, CASP3, STAT3, APEH,
CACNA2D2, ATP5F1D, CSTF1, ARL4D, IGHM, FUT3, EML3, SH3BP5, C3, HROB, OXA1L, HDGFL3, ANKRA2, COL6A1, GAPDH, GTF2E2, CYP27B1, PPP1R17, CA4, SPEN, TMEM97, PSMA7, CCR2, DR1, CSF3,
PTPN21, ACTB, CACNA1I, ANK1, CACNB1, CYP4A11, AQP4, DDB2, PSMD2, KLHL21, GRB10, PSMD10, PSPH, JPT2, DNAL4, JMJD6, ABLIM1, RAC2, HFE, AP3S2, ATG9A, ARHGAP25, DNAJA3, ATP6AP2, PLSCR4,
SMNDC1, RPL18, LYRM9, ADH5, MELK, TMCO1, PLXDC1, SLC3A2, CHRNG, SPAG7, ELAC1, BMP15, PLEKHH3, ADAM22, ATP2C1, KAT6A, EDNRB, CCHCR1, STAT5B, CYRIA, PLXNA1, HDAC6, KHDC4, GUCA1A, ARID3B,
CUL4B, NNT, FKSG49, SPN, CHD7, MMP1, KIF14, CREBBP, JADE2, SKIC2, NALF2, USP14, CCDC33, DSN1, PLP1, CCND3, CARMIL1, SFN, FBXL12, HSPH1, PAXBP1, CD86, ENTPD6, GJB1, C5,
PLSCR3, CALM3, ICAM3, RFX1, AGAP1, DDX4, ERC2, ADRB3, COL10A1, SIKE1, ABCF2, CBR3, ACADL, CCDC40, FOXC2, RHOV, EGFR, SGCB, POU5F1P4, DAXX, SLC19A4P, FUT7, FFAR3, ANGPTL2, APOE,
DMD, EED

Gene set: CPC013 HEPG2 6H-s1216-10.0
